CEP72
Homo sapiens, Harmonizome dataset LINCS L1000 CMAP CRISPR Knockout Consensus Signatures

centrosomal protein 72kDa. The product of this gene is a member of the leucine-rich-repeat (LRR) superfamily of proteins. The protein is localized to the centrosome, a non-membraneous organelle that functions as the major microtubule-organizing center in animal cells. [provided by RefSeq, Jul 2008] (NCBI Entrez Gene Database, 55722)

Link: https://ncbi.nlm.nih.gov/gene/55722
Set type: gene perturbation
Association: gene-gene associations by differential expression of gene A following perturbation of gene B
Measurement: gene expression by L1000 assay

Increased expression (249):
RPS4Y1, KDM5D, FIS1, EIF1AY, TGM2, GPX3, SFTPB, AGR2, CEBPA, SERPINF1, PTCH1, SFTPA2, MAOA, SFRP1, ZBTB18, CCL19, COL4A3, HSPB1, TBL1X, OLFM1, FBLN1, NFATC3, CHRDL1, PRKCB, CHKB,
NUCKS1, NEFH, MGP, SORD, CES1, NR2F2, APOC2, CTSH, CDH1, C1R, KANK2, CST3, CD2, BST2, SVIL, FADS1, SCGB1A1, SLIT2, LTBP2, ANXA6, PLA1A, SCD5, TMX4, METRN, HERPUD1,
FBXW2, CPM, STAT3, ENO2, RAPSN, MLPH, CDS1, GNA11, SFTPC, ALDH1A2, SUCLG2, TRMT5, CSGALNACT1, ALDH9A1, FOXF1, NCOA3, TSPYL5, ACAT2, TMT1A, NPY, PRDX2, PRKDC, ARHGEF12, C7, FAXDC2,
DDX3Y, MAGED1, PGC, AKR7A2, KLK2, NBL1, MYO5C, BCHE, ATP8A1, ERP29, ACSL1, LEPR, JCHAIN, TNFAIP8, ACP3, TIA1, ALDH2, ECHDC2, ST3GAL5, KRCC1, JPT2, GALNT11, ALDH4A1, RBM47, SLC25A6,
PCP4, RAB20, SERPINB9, COL21A1, CHD9, BCL11B, PRKCZ, BRD3, SCD, BCLAF1, CRLF1, NELL2, KIF14, NCAPD3, ABCC4, POLR2L, C5, C1S, LGALS13, NAV2, TFPI, DHTKD1, NDN, DHRS3, ERBB3,
UGCG, CCL20, NIPSNAP2, PRKAR2B, RERE, LXN, DCXR, ZNF589, PPA2, EDF1, CDH3, LGR5, ENPP2, ACO1, ATP5F1D, MTARC1, NME4, NKX2-1, ACAD8, GNPTAB, CRTAP, SNAP25, RUFY3, HOXA11, JADE1,
C4BPA, HNRNPA3, P4HB, CPS1, DEGS1, PMEL, EFNB2, THYN1, AKAP7, CCNG1, HLA-DQA1, CDC14B, IL7R, PLTP, HERC5, PCGF2, TPSAB1, NFIC, RRM1, RXRA, FBP1, PER3, HGSNAT, PGGHG, USP48,
KIF20A, DBF4, CYBA, VWA1, PTGES, IFT81, WFDC2, SPINT2, FLOT2, FAM111A, IDH2, CROCCP2, PCYOX1, ALDH1A3, RDH11, PTGIS, COL6A2, RHOB, KLK3, HMGN2, CTNNAL1, LTB, OLFM4, NFIB, LTA4H,
OPHN1, RRAGA, RETREG3, PNISR, GNA14, ZMYND8, SOAT1, STXBP2, SEPHS1, EPHA4, PLOD2, RRBP1, RGS1, ISL1, MOXD1, A2M, ANP32E, SLC22A3, THOC2, NINL, IL33, PLEKHA5, ITPR3, USP13, SLC37A4,
FUS, LONP2, LEF1, DHCR24, AFF1, SYNE1, UFL1, ARL5A, ZC3HAV1, LGALS3BP, SMARCA1, ECPAS, LTBP1, BCL2, SFTPD, ACSL3, COL18A1, TRIM28, PIGB, FGFR1, LANCL1, IL6ST, FXYD6, C6orf62

Decreased expression (249):
CA2, S100A8, KRT14, SCGB2A2, S100A9, KRT5, SERPINB5, RGCC, ADO, MAP7, SCGB1D2, MFAP5, XIC, SGK1, CRYAB, SCGB2A1, ANXA1, ADM, HS2ST1, ZNF395, MAGEA3, HMOX1, TRIM29, BBOX1, GRB7,
EGR2, INHBA, AREG, FABP5, DHRS2, SLC38A1, KRT17, MT1X, KRT23, SNAI2, ANPEP, TM4SF1, CXCL10, MMP10, H2AC6, KRT6B, HTRA1, COL11A1, ATF3, HSPA6, PI3, CLTB, PTHLH, FABP4, SGCE,
TNNT1, KRT7, EMP1, GABRP, KRT6A, ARNT2, WT1, SLPI, ARPP19, ADAMTS5, S100A14, PLEKHM1, CLIC5, TNFAIP6, KRT16, EPYC, CRABP2, PLA2G4A, SLC12A2, GADD45A, EVI2A, KRT81, LINC00623, GJA1, PEA15,
H1-2, SOX9, CST1, HSPA1A, SERPINB2, SUPV3L1, SLC2A5, CSTA, KLK5, F2RL1, PIP, IL32, HMGCS2, MT1HL1, MFAP3L, EIF2S3, OXTR, RAPGEF5, EFHD1, CHI3L1, MBD2, MT1G, EGR1, GREM1, MCL1,
PDGFD, DSG3, ADAM10, TIMM22, DAXX, FMO1, POSTN, MT1E, CXCL11, HSPA2, TRPS1, WDR7, MNAT1, KLK7, CLIC4, MT1F, KRT15, KHDRBS3, KLF4, SERPINI1, SLC31A2, BAALC, GUSBP3, B4GALT5, EMX2,
RGS13, S100A7, COL10A1, ZBED2, TUFT1, ANXA2P2, CD55, SPRR1A, AGPS, DNAJC12, SFN, THBS2, GBP2, EPHA2, NNMT, H2BC5, PPA1, LMO2, SIRPA, SH3GLB1, PELI1, RTP4, SPRR3, ECM1, SCRG1,
LAMB3, CDKN1A, DOK5, SPRR1B, NTRK2, KLF6, CD40, KLK10, HOXB7, NPY1R, FOXG1, CDH13, MT1H, BHLHE41, RCAN1, EPS8L1, CXADR, KLK6, GFAP, TWIST1, WWC1, STC2, COG7, OLFML2A, RGS2,
GPNMB, S100A10, VNN1, HSD17B2, SPRR2B, ARHGEF2, ANTXR1, DCTN6, ZNF706, MRPL18, RGS16, NPIPB3, PPBP, MMP1, ZNF365, GBP1, SLC20A1, PPP2CB, TAP1, ABLIM1, UCHL3, CLCA4, GPR88, TPBG, SSR3,
LGALS4, LRP2, RBM34, SLC2A1, DUSP2, AQP3, KYNU, S100A2, NPAS2, DAB2, RAP1GAP2, PFDN2, PTPRK, PPIF, MBOAT2, ATP6V1C1, NCF2, ZNF415, CHST15, APOBEC3A, ID3, CTTN, FKBP4, ACAA2, MAP1LC3B,
CX3CR1, ZIC1, HDAC9, KRT13, TFRC, BCAT1, WASF1, PTGER4, TPD52, GLUL, UCK2, HSPA4, INHBB, TIMP2, TMEM158, EN1, MUC16, FGFR2, DIRAS2, OSBPL10, CADM1, PSMD12, PPP1R15A, GOLT1B
